Organism: Homo sapiens
Source: CM4AI KOLF21J CRISPRi Gene Perturbation Atlas, Harmonizome

Up-regulated genes (263):
GPRC5A SLC22A6 HTR2C GNG8 DES RUFY4 ANXA2 SMKR1 CST1 AGPAT4 PLN PAX9 GDF10 C6orf118 MYMK CD48 CHIT1 SEMG1 ENTPD8 FMOD FZD1 PENK UQCRC2 MANF BLNK
NOX1 MZB1 AK6 CLEC20A CREB3L3 SEPTIN12 DPF3 FBXO40 FGF14 ASGR2 NMUR2 PCBD1 EGR2 ASB4 NPIPB15 TBC1D9B EXOC3L1 SP140L BRI3 KLHL6 C13orf42 TCP11 MAP10 SIRPB2 MSX1
GOT2 ISL1 RNF217 HLA-G CD5 NPIPA8 AIG1 FGF9 MTRR ADAMTS5 PRSS38 MAEL CASR PCDHB11 BRDT TNFRSF18 NDP ALX1 KCNH3 OR14A16 LIX1 UQCC3 SRD5A2 MMP20 HTR6
IRF5 ELOA ERVW-1 NOTO RNF103 AZGP1 TBPL2 PLVAP ASIC3 SIX6 TEKT2 ATOH8 SPINK14 SLC22A13 ZNF394 FAM151A SEC23B SERPIND1 HOOK1 BRD3 MIP HOMER2 APBA1 RPL39 RPS6KB2
MS4A5 INTS12 PFKL DNASE1L2 MYH15 CFAP97D2 BSND ADGRG3 RSRC2 SPOCK2 NTMT2 PRAP1 ABCG8 TXN HOGA1 FETUB TAT CPSF4L CD86 NTNG1 KLHL34 DAO PITX3 SSC4D GCM2
MACIR WDR46 CSDC2 CYSLTR1 GTF2IRD2 PRSS22 SPDYE9 PDK4 TMPRSS11A SNCB TMEM115 COL20A1 ITPKA PCDHA11 IMPG1 SLITRK1 IL5 C20orf96 CLUL1 CD22 TUBA3E RNASE6 TM4SF20 TEX29 RHOXF2
LGALS2 TMIGD1 PSMD2 CD1D CCDC83 OSGIN1 MEPE SLC18A1 FAM153A ZC2HC1B SLC16A5 PIF1 RHOG SCN4B CA7 CIB4 NGB ASB15 TPT1 HK3 ZNF593OS CTAGE4 OVGP1 PCDHGA3 GJA1
RS1 BCL2L2 PRELP GPR179 TAAR2 FABP9 RPS2 LTK CNTNAP4 MSANTD1 COCH NPIPB8 RUNX3 KLK15 PTGER3 ABCA13 PSORS1C1 TAF9B TPPP2 LOC124903372 ACAN PIK3R6 C1QTNF7 GUCA1C MLANA
SOWAHD LYNX1 LAMB1 ZIC4 SMIM18 DLL4 CRX FER1L6 STAC2 MAP1LC3B IL23A HSPB9 VPS13C UBA52 HRH4 PDZD11 LYPD6B GYPB FKBP1B CCDC42 SIDT1 MNT POU2AF3 ERICH6 KIF2B
GFAP CD33 C13orf46 MAB21L3 SLC5A1 RLBP1 SPMAP1 ALDH1L1 APOBEC4 TEX35 NAALAD2 LSM2 C11orf96 CDH10 VTI1A DGKQ ACKR2 MRPL36 NOVA2 RBP5 TOP3A LHX3 PERP GDF6 SMR3B
UPK1B ATP6V0C RHEX ETV3L NLGN2 ICAM4 HBG2 SPAAR FBXO47 TMEM31 IL17REL PTGDR ZSWIM7

Silenced gene: ZNF724
